Organism: Homo sapiens
Source: Enrichr library LINCS L1000 Chem Pert
Set type: genes differentially expressed after treatment with a drug or compound
Resource: https://clue.io/

Up-regulated or higher (61):
- GUCY1A1 (guanylate cyclase 1 soluble subunit alpha 1)
- LYN (LYN proto-oncogene, Src family tyrosine kinase)
- CTTN (cortactin)
- SLC2A3 (solute carrier family 2 member 3)
- PLAC8 (placenta associated 8)
- RARRES1 (retinoic acid receptor responder 1)
- TNFAIP6 (TNF alpha induced protein 6)
- GREM1 (gremlin 1, DAN family BMP antagonist)
- IFI16 (interferon gamma inducible protein 16)
- AZGP1 (alpha-2-glycoprotein 1, zinc-binding)
- SELL (selectin L)
- MYLK (myosin light chain kinase)
- IFRD2 (interferon related developmental regulator 2)
- PLS1 (plastin 1)
- TLR4 (toll like receptor 4)
- CLEC2B (C-type lectin domain family 2 member B)
- CDC42BPA (CDC42 binding protein kinase alpha)
- KRT18 (keratin 18)
- RGS5 (regulator of G protein signaling 5)
- COL4A5 (collagen type IV alpha 5 chain)
- CHI3L1 (chitinase 3 like 1)
- CHST15 (carbohydrate sulfotransferase 15)
- FOSL2 (FOS like 2, AP-1 transcription factor subunit)
- BCHE (butyrylcholinesterase)
- P2RY13 (purinergic receptor P2Y13)
- SCML1 (Scm polycomb group protein like 1)
- MAP3K8 (mitogen-activated protein kinase kinase kinase 8)
- RETREG1 (reticulophagy regulator 1)
- PTGER4 (prostaglandin E receptor 4)
- ZNF395 (zinc finger protein 395)
- EFNB2 (ephrin B2)
- PLOD2 (procollagen-lysine,2-oxoglutarate 5-dioxygenase 2)
- ZNF331 (zinc finger protein 331)
- AIF1 (allograft inflammatory factor 1)
- PTGS1 (prostaglandin-endoperoxide synthase 1)
- GAL (galanin and GMAP prepropeptide)
- EIF5A (eukaryotic translation initiation factor 5A)
- GLUL (glutamate-ammonia ligase)
- PEA15 (proliferation and apoptosis adaptor protein 15)
- AUTS2 (activator of transcription and developmental regulator AUTS2)
- WSB1 (WD repeat and SOCS box containing 1)
- PDZD2 (PDZ domain containing 2)
- CPE (carboxypeptidase E)
- XIST (X inactive specific transcript)
- SAMD4A (sterile alpha motif domain containing 4A)
- CLEC7A (C-type lectin domain containing 7A)
- TFAP2B (transcription factor AP-2 beta)
- IL6ST (interleukin 6 cytokine family signal transducer)
- GATA3 (GATA binding protein 3)
- LOX (lysyl oxidase)
- RGS4 (regulator of G protein signaling 4)
- SEMA3C (semaphorin 3C)
- SLC16A3 (solute carrier family 16 member 3)
- PNMA2 (PNMA family member 2)
- VEGFA (vascular endothelial growth factor A)
- PIK3CD (phosphatidylinositol-4,5-bisphosphate 3-kinase catalytic subunit delta)
- FCER1A (Fc epsilon receptor Ia)
- ACTN1 (actinin alpha 1)
- CD164 (CD164 molecule)
- ZNF91 (zinc finger protein 91)
- ALCAM (activated leukocyte cell adhesion molecule)

Down-regulated or lower (45):
- CRIP1 (cysteine rich protein 1)
- COBL (cordon-bleu WH2 repeat protein)
- GGT1 (gamma-glutamyltransferase 1)
- KDM5D (lysine demethylase 5D)
- PON2 (paraoxonase 2)
- ACTA2 (actin alpha 2, smooth muscle)
- C1S (complement C1s)
- FGFR2 (fibroblast growth factor receptor 2)
- TFF3 (trefoil factor 3)
- AGT (angiotensinogen)
- FGFR3 (fibroblast growth factor receptor 3)
- CCL5 (C-C motif chemokine ligand 5)
- HP (haptoglobin)
- RNH1 (ribonuclease/angiogenin inhibitor 1)
- MAP7 (microtubule associated protein 7)
- SPP1 (secreted phosphoprotein 1)
- ENPP2 (ectonucleotide pyrophosphatase/phosphodiesterase 2)
- NRIP3 (nuclear receptor interacting protein 3)
- EDN3 (endothelin 3)
- GPC3 (glypican 3)
- ACAT1 (acetyl-CoA acetyltransferase 1)
- FBLN1 (fibulin 1)
- XYLT1 (xylosyltransferase 1)
- PENK (proenkephalin)
- DDX3Y (DEAD-box helicase 3 Y-linked)
- MTSS1 (MTSS I-BAR domain containing 1)
- NDNF (neuron derived neurotrophic factor)
- DCN (decorin)
- E2F2 (E2F transcription factor 2)
- SERPINA5 (serpin family A member 5)
- LDHB (lactate dehydrogenase B)
- EIF1AY (eukaryotic translation initiation factor 1A Y-linked)
- CAPN1 (calpain 1)
- PHYH (phytanoyl-CoA 2-hydroxylase)
- HOOK2 (hook microtubule tethering protein 2)
- SPINK1 (serine peptidase inhibitor Kazal type 1)
- CKB (creatine kinase B)
- COCH (cochlin)
- TPPP3 (tubulin polymerization promoting protein family member 3)
- GRB14 (growth factor receptor bound protein 14)
- SCRG1 (stimulator of chondrogenesis 1)
- MUC5B (mucin 5B, oligomeric mucus/gel-forming)
- SPR (sepiapterin reductase)
- SERPINE2 (serpin family E member 2)
- SEL1L3 (SEL1L family member 3)

Set: LJP005 HS578T 24H-brivanib-1.11
